Set: Bcr-Abl1-Induced Correlates Block Proliferative GSE39160 1
Species: Mus musculus
Database: Enrichr library RNAseq Automatic GEO Signatures Mouse
Study: GSE39160
Set type: genes differentially expressed between conditions of a GEO RNA-seq study

Up-regulated or higher (250):
2510009E07Rik, Abca1, Actn1, Adam19, Adgrf1, Agap1, Ajap1, Alcam, Amigo2, Anxa3, Apba1, Apbb2, Aplp2, App, Arhgap31, Arhgap39, Arhgef3, Arl4c, Asxl3, Atxn1, Bcar3, Bcl2a1b, C1ra, C3ar1, Ccdc24,
Ccnd1, Ccr3, Cd248, Cd52, Cdc42bpb, Ceacam1, Chd7, Chst11, Clcf1, Cltb, Cmtm8, Cnn3, Col6a6, Creb5, Cryl1, Cst3, Ctnnd1, Ctsl, Ctss, Cyp27a1, Cysltr1, Dbndd2, Dennd2b, Depdc7, Deptor,
Dip2c, Dpep1, Dst, Dusp9, Echdc2, Edil3, Eef1akmt1, Eeig2, Ell2, Emb, Emp1, Epas1, Epb41l3, Epha5, Ephb2, Esm1, Evc2, Evi5, Exoc3l, Fads3, Fcgr1, Fcgr2b, Fcgr4, Fcna, Fhip1a,
Flna, Flrt2, Flt3, Fmnl3, Fn1, Fndc3b, Fxyd6, Fzd7, Gab1, Gas6, Gch1, Gimap8, Gli3, Gm10157, Gm11191, Gm8750, Gnao1, Gns, Grk5, Gstm5, Gulp1, H2-Eb1, H2-M2, Hip1, Hipk2,
Hoxb2, Idh1, Iffo2, Ifnz, Igfbp3, Ighv1-59, Ighv1-62-1, Ighv1-72, Igsf3, Il9r, Itpripl2, Jag1, Kdr, Kif1b, Kitl, Klf7, Kng1, Kng2, Lacc1, Lgalsl, Lpl, Lrfn1, Lrrc3b, Marchf1, Mboat1,
Mdfic, Mfsd1, Mfsd11, Mlkl, Mmp12, Mmp13, Mpzl1, Mreg, Mtcl2, Myh10, Myo10, Myo1b, Ncam2, Ncf1, Niban1, Notch2, Npl, Nptx2, Nrp1, Nupr1, Nxpe4, Olfm1, Ophn1, P2rx7, P2ry13,
Parp8, Pde4c, Pdzrn4, Pea15a, Peli2, Phf11b, Pianp, Pik3r3, Pla2g4a, Pld2, Plekhg1, Plin4, Plpp3, Plxna1, Plxna2, Plxnb1, Plxnb2, Poglut3, Pomgnt2, Ppfibp1, Pkd2, Prl2c2, Prl2c3, Prokr1, Prss12,
Psma8, Ptpdc1, Pxdn, Rag1, Rag2, Rassf8, Rbfox2, Rcan2, Rgl1, Rhobtb3, Rhoj, Rhoq, Rassf4, Rnd3, Rnf17, Rtl5, Rxra, S1pr1, S1pr3, Sbf2, Cd36, Scn11a, Scpep1, Sema3g, Septin8,
Serpinb6a, Serpinb9b, Serpinf1, Serpinh1, Setbp1, Spp1, Sh3bgrl2, Sh3pxd2a, Ski, Slc22a15, Slc22a17, Slc25a13, Slc44a1, Slco2b1, Smpdl3b, Snx24, Xdh, Sowahc, Spats2, Srgap1, St3gal1, St3gal5, St3gal6, St6galnac5, Stk17b,
Suox, Syde2, Tbc1d30, Tcaf1, Tceal8, Tcf7l1, Tcp11l1, Tdrd7, Thbs2, Trarg1, Trib2, Trio, Trpc4, Tspan3, Ttc8, Ufm1, Vcl, Vipr1, Wapl, Wscd1, Zfhx3, Zfp108, Zfp111, Zfp30, Zfp516

Down-regulated or lower (250):
1110032F04Rik, Ache, Acp6, Acy3, Adcy1, Adcy6, Adgrg1, Adgrg7, Adgrl3, Adgrl4, Adprhl1, Ahsg, Akr1c13, Aldh1a7, Als2cl, Amd-ps3, Amdhd1, Amph, Ap1ar, Arhgap6, Arhgef33, Arpp21, Atp2b2, Atxn7l1, B3galt5,
B3gnt7, B4galnt4, BC049352, Bche, Bend5, Bex6, Bmal1, Btla, Cacna1h, Camk2b, Ccdc117, Ccdc33, Ccnjl, Cd24a, Cd5, Cd93, Cda, Cdc25b, Cdyl2, Chst3, Cimap1b, Cimip3, Clgn, Clic5, Clic6,
Ccr4, Col6a5, Cpm, Cracdl, Crebzf, Crhbp, Crisp1, Cxcr5, D630039A03Rik, D630045J12Rik, Dennd2d, Dgke, Dleu7, Dnah5, Dnah8, Dnajc6, Dnase1l3, Dpf3, Drc7, Ebpl, Edaradd, Egln3, Elapor2, Elfn2, Emid1,
Enpep, Entpd5, Epcam, Epg5, Ephx4, Eps8l1, Eps8l2, Espnl, Esrrb, Ethe1, Ets1, F2rl3, Fam174b, Fam53b, Fbp1, Fbxo17, Fhod3, Fndc9, Foxn3, Fryl, Gamt, Gbp10, Gbp11, Gfi1b, Glp1r,
Gm12057, Gm14681, Gm17641, GM20726, Gm38317, Gm42628, Gm44965, Gm5111, Gm525, Gm8258, Gm8752, Gp2, Gpam, Grb7, Gvin-ps4, H2-Q4, Hk1, Hmces, Hopx, Hsp25-ps1, Hspa12b, Hspb8, Il33, Iqcg, Itgb4,
Jag2, Kcnmb4, Klrb1, Lat, Lcn4, Lcp2, Lig4, Lman2l, Lpcat2, Lratd2, Maml3, Map7, Marveld2, Mc1r, Mctp2, Me3, Mfsd2a, Mgll, Miga1, Mllt3, Mpp3, Muc3a, Myb, Mybpc1, Myl4,
Myo15b, N4bp3, Nav2, Nedd9, Nhsl1, Niban3, Nlrc5, Nlrp3, Otub2, Padi3, Pag1, Pcbd1, Pcdhac1, Pcp4, Pde9a, Perp, Pgm2, Phldb3, Pinlyp, Pipox, Pla2g2f, Plod2, Ppfia1, Ppp1r1b, Prkcq,
Prok1, Ptch2, Ptpn14, Rab27a, Ramp3, Rbpjl, Rem2, Rere, Rffl, Rgcc, Rnase10, Rnf125, Ros1, Rps6ka2, Rps6ka6, Rsph1, Rtn4rl2, Rxfp1, Sbk1, Scmh1, Scn2b, Septin12, Sgsm1, Sh3bp5, Sigirr,
Sipa1l1, Sit1, Slain1, Slamf1, Slc12a3, Slc16a1, Slc17a8, Slc29a4, Slc37a1, Slc47a1, Slc5a11, Slc5a5, Slc9a2, Slco1b2, Slitrk3, Smim24, Smtnl2, Sox13, Spint2, St3gal4, Sytl2, Sytl3, Tdrkh, Tenm4, Tesmin,
Tfr2, Thy1, Tlr12, Tmed6, Tmem132e, Tmem59l, Tmprss3, Tmprss4, Tnfsf4, Tnnt1, Tnnt2, Trgc2, Tshz1, Ttc16, Tuba8, Ubash3a, Xk, Xkr7, Xrcc6, Zan, Zap70, Zdhhc25, Zfp507, Zfp683, Zfp94
